ALAS2
Homo sapiens, Harmonizome dataset LINCS L1000 CMAP CRISPR Knockout Consensus Signatures

5'-aminolevulinate synthase 2. The product of this gene specifies an erythroid-specific mitochondrially located enzyme. The encoded protein catalyzes the first step in the heme biosynthetic pathway. Defects in this gene cause X-linked pyridoxine-responsive sideroblastic anemia. Alternatively spliced transcript variants encoding different isoforms have been identified. [provided by RefSeq, Jul 2008] (NCBI Entrez Gene Database, 212)

Link: https://ncbi.nlm.nih.gov/gene/212
Set type: gene perturbation
Association: gene-gene associations by differential expression of gene A following perturbation of gene B
Measurement: gene expression by L1000 assay

Increased expression (249):
CHI3L1, C3, S100A9, APOD, S100A8, COQ8A, FRS2, SPARCL1, TGFBI, FGG, PRR7, PTGS2, BEX1, TGM2, TPSAB1, CCL19, STK39, GNAS, SELENOP, ASPH, ALDH3A1, SERPINB3, SC5D, SERPINF1, A2M,
CP, EREG, TNC, RTN1, ATP6V0E2, IRS2, SERPINB4, SPOCK1, LYZ, ADH1B, EPAS1, F3, EEF1A2, CSTA, YBX3, RPS4Y1, SFTPC, GLUL, LMO3, ANXA1, LRIG1, GDF15, FABP7, CYP1B1, PPL,
EDEM1, CXCL9, HMGB1, CTSG, C1S, PFN2, NDRG2, NNMT, SLC1A3, NOTCH2NLA, SPINK5, FADS1, TTR, CNTN1, ALDH1A3, RARRES1, NRN1, ACTB, GAL, PLIN1, OLFM1, SOX11, CST3, ALB, ELANE,
C4BPA, APLP2, ZMIZ1, GABRP, IL18, PPP1CB, NMU, MPZL2, SCD, DNAJA3, SERPINA3, ALDH1A1, IDO1, CCP110, PCMTD2, SYNM, SORBS1, NPTXR, C1R, AKR1B10, VSNL1, FABP4, P2RY14, CD163, LTF,
SNX10, COL15A1, LYN, ZMYM2, APOB, ASPN, ABHD3, PER2, CCL18, RBM3, SCEL, CDO1, DHRS3, APOH, HOXA10, ABHD6, ACSL1, ADIPOQ, PMP22, SLC7A1, SLC35F2, CHPT1, TGFA, MCOLN1, G0S2,
NPTX2, MT3, EDN3, HDAC4, PITX1, LGALS13, CHRDL1, CPB2, PACSIN3, XYLT1, YEATS4, SLC5A6, ATP1A2, RPL10, CYB5A, PRTN3, GABRE, KBTBD11, IGFBP1, GOLM1, BPIFA1, ZBTB16, PIK3R1, ITIH2, MAOA,
PCDH8, IDH2, DBN1, MALL, HNRNPA1, SLPI, RPIA, NUSAP1, IL1R1, MBL2, PRKCB, CBX6, CPA3, CRISP3, CD209, TM4SF1, AHSG, LIMCH1, AXL, ACAD8, ZNF512B, YTHDF1, MGP, HLA-DQA1, STEAP3,
SPRR1B, RNF130, SFTPD, EFEMP1, AKAP7, SV2B, AQP8, MINDY1, RPS17, OXA1L, NACC2, NPY, TRIM2, SPINK1, ENTPD4, PAX6, MDM2, FAM30A, FN1, MS4A4A, PTPRE, OIP5, ABCC3, SERPIND1, APOA2,
NFIB, ELOVL2, FGB, PXDN, NPC2, PARP4, MAFB, CNP, CRNN, EPB41L4B, PLK1, PXMP2, CLDN1, ZNF107, CCT2, CXCL8, MEOX2, FAM169A, SFTPB, GLA, SLC22A3, ABCC2, RMND5A, DNTT, PAK3,
ACKR1, ISCA1, EPHX1, PCDH9, LCP1, CES1, RMI1, ASGR2, VPREB3, PTPN3, SLC24A3, CD1E, ABLIM1, FPR3, SAXO6, CCNF, XPO7, SLC66A2, SPINK2, CLIP1, ABHD2, HNMT, UBAC1, KANK1

Decreased expression (248):
RTN2 PCNA TFF1 VNN1 ID4 GCH1 TBX2 AOC1 RBM34 PHLDA1 ACKR3 FBP1 IFI27 SLC25A46 CALB1 STK10 DKK3 FCGBP DLK1 LRRN3 TKTL1 ADIRF MAGEA3 WFDC1 LAMP5
PLIN2 ABCG1 OSBPL8 WASHC4 IARS2 DACH1 MLPH MAST4 SCGB2A2 CA12 CXCL3 TNNT1 LRRC17 IFITM1 ARMCX2 RELB TMPRSS4 FMO1 PTGER2 IVNS1ABP VCAM1 GPR137B IGF2BP3 OPTN ALDOB
TICAM1 SLC12A2 FOLR1 TSPAN8 AMIGO2 MEIS2 SCGB2A1 LGALS4 F2RL1 TBX3 PDGFRA H2BC5 FST BCHE DDX10 RRBP1 COL1A2 TMEM176B ASS1 PRSS21 CDKN1A ITM2C SCG5 COLEC11 NSG1
HSD11B2 SCGB1D2 CX3CL1 KLF6 PDLIM1 UVRAG EXT1 FXYD3 ARHGEF3 PAPSS2 LPAR6 BDH2 GSTM3 QPRT UCP2 VEGFC H2AC6 WDR26 TXNIP GPM6A RRAS2 GALC MYO1D ELF4 PEG10
MAGED2 ERAP2 JCHAIN TNFRSF1B LGALS3BP EDN1 SMYD3 AAMDC CHAC1 GATA6 WLS MSRB2 ALDH6A1 FAR2 TNFSF4 ZFPM2 CLIC3 RCBTB2 SNAI2 PBLD TRAPPC3 RNF167 HLA-DRA RNASET2 HLA-DPA1
PYCARD TMEM176A MUC13 NEDD9 CYTIP NUDT4 OSBPL9 ITFG1 NDRG1 KDM6B KRT20 GALNT6 OPN3 PIP SLC39A4 APOBEC3G TCF21 HOXB6 XIC SULF1 EVI2A S100P KDM5B CDH1 SULT1C2
PCK2 P2RX4 TFF3 ACAA2 EFHD1 CRIP1 GADD45A EGFL6 CARD10 CDR2 HMGN4 EDNRB SRGN COL9A2 SGCB SLC16A4 KLF5 TCIM RAB21 CREM CTSC NCALD LIMA1 GPER1 ETS1
AUTS2 CASP10 HAT1 ALDH8A1 ICAM2 BHMT KLF11 EVA1B MSLN PTHLH GUCY2C RORA PEPD MSMO1 PLXNB2 BMP2 ANO1 MEIS1 CCDC85B STXBP6 RAB6A RPS6KA5 PALLD PPP1R13B PHYH
KLK11 CTSD DPP4 TSPAN12 OGDHL KLK10 GBA3 SLC7A8 MAGEA12 MAD1L1 CNPY3 RRAGC DNM1L MMP1 WSB1 H1-2 ENPEP E2F2 FSCN1 COG2 LPXN BPHL PRKACB DOCK10 TLE4
GGPS1 TLR4 EHD1 FXYD5 MT1F COL6A3 IRF1 DENND1B ASCL1 OLFML2A P4HA1 IGF1R SMAD6 SLC44A4 GTF2H5 AMZ2 AZGP1 CUBN TYMS PPP1R16B HGF LY96 EHD3
